Organism: Rattus norvegicus
Source: Enrichr library DrugMatrix
Set type: genes differentially expressed in rat or human cells and tissues after a compound
Resource: https://ntp.niehs.nih.gov/drugmatrix/

Up-regulated or higher (306):
Tmem43, Zfp638, Plk2, Sdcbp, Smpd1, Hspb8, Hmox1, Grn, Tpt1, Kmt2b, Zfp219, Gstm1, Psmc4, Lcn2, Tfg, Ppp2r1b, Gspt1, Ccn2, Tmed2, Hnrnpk, Dgat2, Slc39a4, Pmpca, Armc10, Oser1,
Rras2, Nudc, Rad23b, Sgta, Akr1b15, Lgals3, Tagln2, Ran, Sfpq, Tubb4b, Cox5a, Rack1, Atp6ap2, Glrx3, Apoe, Plin3, Cd14, Fibp, Gnpnat1, UGT1A6, Pitpnb, Mfge8, Frk, Cnot10, Minpp1,
Nrg1, Ptgr1, Psmc1, Cxcl1, Tgoln2, Arih1, Rhoa, Acy1, Akr1a1, Havcr1, Rnf2, Usp14, Olig1, Nob1, Cd44, Jagn1, Reln, Mst1, Pdlim1, Septin2, Vmp1, Nr0b2, Anapc2, Rpsa, Btg2,
Bsg, Cd63, Ppp2ca, Pdlim5, Rps3a, Gsr, Stradb, Rpl29, Pef1, Psmd4, Ostf1, Lurap1l, Hnrnpa1, S100a16, Nherf1, LOC103690178, Scamp4, Slc3a2, Abhd2, Hsd3b7, Glul, Atp1b1, Ubqln1, Pabir1, Txndc12,
Plrg1, Eif2s1, Ube2z, Litaf, Id3, Ppp3r1, Plbd2, Rps7-ps20, Mpp1, Bzw1, Ube3c, Ndrg1, Eif4e2, Ntmt1, Ip6k1, Elp2, Rpl10, Fosl1, Ube2r2, Dek, Copa, C1h11orf58, P4hb, Sptbn1, Smim7,
Comt, Snw1, Papola, Myadm, Trim28, Psmc2, Cnppd1, Dusp3, Macroh2a1, Septin9, Ugdh, Cr1l, Ccl2, Osbpl9, Rab6a, Rhog, Gpat4, Rpl10a, Casp7, Eef1e1, Cidea, Calm2, Psmb4, Usp5, Ywhag,
Chmp5, Etf1, Cldnd1, Rtcb, Hprt1, Npm1, Tmed9, Itgb1, Tuba1b, Apoa5, Bag6, Fat1, Fmo5, Mgat3, Wsb2, Itgav, Mgat4b, Degs1, Glmp, Pum3, Glod5, Acbd3, Ctsl, Apoa2, Tln1,
Zc3h15-ps3, Myh9, Cldn3, Cycs, Ethe1, Ap2m1, Adss2, Nploc4, Tpm4, Pgam1, Eif4a1, Dlat, Arpin, Fkbp1a, Fbxo7, Dot1l, Prr13, Atp6v1f, Lsr, Pnpla2, Ppp4r1, Strn4, Flna, Hnrnpm, Snx3,
Jup, Prdx1, LOC120102456, Psmb7, Prpf6, Bag3, C10h5orf15, Cxcl16, Phlda3, Nr1h2, Sorbs2, Rab11fip5, Pttg1ip, Serping1, Rab11a, Bmp1, Timm17a, Gclm, Ppp1cb, Papolb, Cacul1, Rps8, Rpl12, Wdr12, Arf4,
Klc1, Rnh1, Anxa5, Rpl6, Tmed10, Usp3, Cdipt, Banf1, Ephx1, Mtmr2, Slc25a3, Tcp1, Tbce, Taldo1, Akr7a3, Prps1, Psmb3, Psmd12, Actl6a, Anxa2, Ipo4, Tubb5, Rpl39, Bloc1s2, Tecpr1,
Ldhal1, Sms, Vdac3, Ibsp, Eif4ebp1, Ube2b, Rsl1d1, Acta2, Cfl1, Psma5, Uso1, Ybx3, Gabarap, Itgb1bp1, Smad5, Lypla2, Ccng1, Jkamp, Abcf1, Sqor, Mapk6, Cdkn1a, Esam, Slc48a1, Alb,
Tent2, Nedd4, Map2k1, Dsp, Klf6, Prkci, Clu, Eif5b-ps1, A2m, Pkp2, Hip1r, Srxn1, Psmd5, Pgrmc1, Ergic1, Skap2, Vps72, Tes, Vdac2, Ndel1, Nrbp1, Nsun2, Tmem41a, Zwint, Psma1,
Enc1, Slc38a2, Plekhb2, Zfp36l1, Stx4, Osgin1

Down-regulated or lower (294):
Abcb11, Acaa2, Acadl, Acta1, Adh1c, Adi1, Adora3, Adtrp, Aifm1, Ang, Apoa1, Apoc1, Arl2bp, Asgr1, Atp5f1a, Atp5f1c, Atp5f1d, Atp5mc1, Atp5mc2, Atp5mc3, Atp5pb, Azgp1, Baat, Bcap31, Bcas2,
Bnip3l, Btf3, Bud31, C10h17orf58, C13h1orf115, C18h18orf32, C1qb, C1qc, C4bpa, C9, Ca3, Cbr4, Ccdc47, Ccl6, Cd302, Cd74, Cdc42, Cdc50a, Cdh1, Cdh17, Cdo1, Cfi, Churc1, Cisd1, Clp1,
Cog2, Cops6, Cops9, Copz1, Cox7a2l, Cpb2, Cpq, Creg1, Creld2, Cstb, Cth, Ctsf, Cxxc5, Cyb5a, Cyp1a2, Cyp2c22, Cyp2c6, Cyp3a23-3a1, Cyp51, Dclre1a, Dctn5, Ddx6, Depp1, Dstn, Dync1i2,
Ebpl, Echs1, Eef1b2, Egln1, Eif3h, Eif5, Enpp3, Erlin1, Esd, F10, Fads1, Fam162a, Fbxo9, Fkbp11, Fth1, G0s2, Gadd45gip1, Gamt, Gbe1, Gc, Gda, Gnb1, Gpx2, Grpel1, Gsta2,
Gsta3, Gstp1, Gtf2h5, Guk1, Hadh, Hcfc1r1, Herc4, Hhex, Higd1a, Hmgn1, Hp, Hrg, Hsbp1, HSD3B, Hspa8, Hspe1, Iah1, Immt, Ints13, Isca2, Isyna1, Itih3, Kcna2, Khk, Lage3,
Lamp1, Lamtor4, Laptm4b, Lcat, Ldha, Lhpp, LOC120101643, Ltap1, Mal2, Maob, Map2k5, Mcee, Mgmt, Mgst1, Micos10, Mpc1, Mpnd, Mrfap1, Mrpl17, Mrpl28, Mrps12, Mrps16, Mrps23, Mrps25, Mrps30,
Mrps33, Mrps7, Mtarc2, Mtmr11, Ndufa3, Ndufa5, Ndufaf8, Ndufb10, Ndufb11, Ndufb5, Ndufb7, Ndufb8, Ndufs7, Nedd8, Ninj1, Nit1, Nme2, Nme3, Nsdhl, Nudt21, Nupr1, Oas1k, Orm1, Pacc1, Pah,
Park7, Pcbp1, Pdia3, Pecr, Perp, Pfdn5, Pgap6, Pgk1, Pigr, Plpp2, Pmvk, Pold4, Pon1, Pop7, Popdc2, Ppa1, Ppp1r3c, Ppp3ca, Prdx4, Proc, Psma4, Psmb10, Psmb9, Psme1, Psme2,
Pts, Pyroxd2, Rarres2, Rbbp7, Rbp1, Rcl1, RGD1561181, RGD1564906, RGD1565157, Rnase4, Rnasek, Rnf128, Rnf130, Rnf5, Rnls, Rpl21, Rpl23, Rpl32, Rps10, Rps11, Rps15, Rps17, Rps19, Rps20, Rps6,
Rrp7a, RT1-Da, S100a10, Sar1b, Sc5d, Scp2, Sdf2l1, Sdhb, Sec11c, Selenbp1, Selenof, Selenop, Selenow, Serpina10, Serpina3c, Serpina3n, Sert1, Sh3bgr, Shfl, Slc22a18, Slc40a1, Slc4a4, Smim8, Sod1, Sorbs1,
Spp2, Srd5a1, Srrm2, Stbd1, Stmp1, Sub1, Sult1a1, Sult1e1, Swi5, Tagln, Tbca, Tgm2, Timm8a1, Tm4sf4, Tmem147, Tmem14c, Tmem175, Tmem176a, Tmem256, Tmem50a, Tmpo, Tram1, Trpc4ap, Tsen34, Txn1,
Tyrobp, Ubl3, Ugp2, Upb1, Uqcc2, Urah, Usp18, Vegfa, Vtn, Wbp1l, Wbp2, Wdr1, Wdr83os, Wfdc2, Yipf1, Ypel3, Zfand6, Zfp644, Znrf1

Gene set: 6-Mercaptopurine-5 uM in DMSO-Rat-Primary rat hepatocytes-0.67d
